Organism: Homo sapiens
Source: Harmonizome dataset Tahoe Therapeutics Tahoe 100M Perturbation Atlas
Set type: drug perturbation
Association: gene-drug perturbation associations by differential expression of gene following drug perturbation
Measurement: gene expression by RNA-seq

Increased expression (100):
- HSPA5 (heat shock protein family A (Hsp70) member 5)
- HSP90B1 (heat shock protein 90 beta family member 1)
- KCNMA1 (potassium calcium-activated channel subfamily M alpha 1)
- NAMPT (nicotinamide phosphoribosyltransferase)
- ERO1A (endoplasmic reticulum oxidoreductase 1 alpha)
- HOOK2 (hook microtubule tethering protein 2)
- RABGEF1 (RAB guanine nucleotide exchange factor 1)
- GOLGA4 (golgin A4)
- HNRNPC (heterogeneous nuclear ribonucleoprotein C)
- ATP13A3 (ATPase 13A3)
- TRA2A (transformer 2 alpha homolog)
- GFPT1 (glutamine--fructose-6-phosphate transaminase 1)
- COG5 (component of oligomeric golgi complex 5)
- SEC24A (SEC24 homolog A, COPII component)
- SEC24D (SEC24 homolog D, COPII component)
- IGFBP3 (insulin like growth factor binding protein 3)
- RAB1A (RAB1A, member RAS oncogene family)
- FAM13A (family with sequence similarity 13 member A)
- GBE1 (1,4-alpha-glucan branching enzyme 1)
- KMT2E (lysine methyltransferase 2E (inactive))
- COPB1 (coat protein complex I subunit beta 1)
- RBM39 (RNA binding motif protein 39)
- P4HB (prolyl 4-hydroxylase subunit beta)
- ATP2B1 (ATPase plasma membrane Ca2+ transporting 1)
- SHB (SH2 domain containing adaptor protein B)
- CLINT1 (clathrin interactor 1)
- ZFAND3 (zinc finger AN1-type containing 3)
- RLF (RLF zinc finger)
- RSRC2 (arginine and serine rich coiled-coil 2)
- HYCC1 (hyccin PI4KA lipid kinase complex subunit 1)
- BHLHE40 (basic helix-loop-helix family member e40)
- TTC3 (tetratricopeptide repeat domain 3)
- RNF145 (ring finger protein 145)
- UBE2H (ubiquitin conjugating enzyme E2 H)
- RYBP (RING1 and YY1 binding protein)
- NR3C1 (nuclear receptor subfamily 3 group C member 1)
- QKI (QKI, KH domain containing RNA binding)
- GLG1 (golgi glycoprotein 1)
- ADM (adrenomedullin)
- PRKRIP1 (PRKR interacting protein 1)
- AFF4 (ALF transcription elongation factor 4)
- RND3 (Rho family GTPase 3)
- SLC4A7 (solute carrier family 4 member 7)
- ANXA2 (annexin A2)
- PLOD2 (procollagen-lysine,2-oxoglutarate 5-dioxygenase 2)
- DCBLD2 (discoidin, CUB and LCCL domain containing 2)
- INSIG2 (insulin induced gene 2)
- GNB1 (G protein subunit beta 1)
- TENT2 (terminal nucleotidyltransferase 2)
- DDIT4 (DNA damage inducible transcript 4)
- HSP90AB1 (heat shock protein 90 alpha family class B member 1)
- ANKRD11 (ankyrin repeat domain 11)
- ELL2 (elongation factor for RNA polymerase II 2)
- JARID2 (jumonji and AT-rich interaction domain containing 2)
- ABL2 (ABL proto-oncogene 2, non-receptor tyrosine kinase)
- NUFIP2 (nuclear FMR1 interacting protein 2)
- TMEM39A (transmembrane protein 39A)
- GARS1 (glycyl-tRNA synthetase 1)
- TRIO (trio Rho guanine nucleotide exchange factor)
- SND1 (staphylococcal nuclease and tudor domain containing 1)
- COL5A1 (collagen type V alpha 1 chain)
- NRXN3 (neurexin 3)
- TOP1 (DNA topoisomerase I)
- WSB1 (WD repeat and SOCS box containing 1)
- PDPK1 (3-phosphoinositide dependent protein kinase 1)
- GLS2 (glutaminase 2)
- PFKFB4 (6-phosphofructo-2-kinase/fructose-2,6-biphosphatase 4)
- SEC61A1 (SEC61 translocon subunit alpha 1)
- PUM1 (pumilio RNA binding family member 1)
- COPA (coat protein complex I subunit alpha)
- TMEM158 (transmembrane protein 158)
- EIF2AK3 (eukaryotic translation initiation factor 2 alpha kinase 3)
- SEC31A (SEC31 homolog A, COPII component)
- RTN4 (reticulon 4)
- CDK7 (cyclin dependent kinase 7)
- SUCO (SUN domain containing ossification factor)
- AGAP1 (ArfGAP with GTPase domain, ankyrin repeat and PH domain 1)
- PDIA4 (protein disulfide isomerase family A member 4)
- SETD5 (SET domain containing 5)
- ANKHD1 (ankyrin repeat and KH domain containing 1)
- COL6A3 (collagen type VI alpha 3 chain)
- TENT5A (terminal nucleotidyltransferase 5A)
- PTGES2 (prostaglandin E synthase 2)
- HNRNPU (heterogeneous nuclear ribonucleoprotein U)
- VMP1 (vacuole membrane protein 1)
- MACF1 (microtubule actin crosslinking factor 1)
- ARRDC3 (arrestin domain containing 3)
- FNDC3A (fibronectin type III domain containing 3A)
- MATR3 (matrin 3)
- ZSWIM6 (zinc finger SWIM-type containing 6)
- TFG (trafficking from ER to golgi regulator)
- XPO6 (exportin 6)
- HLA-A (major histocompatibility complex, class I, A)
- KMT2C (lysine methyltransferase 2C)
- CLTC (clathrin heavy chain)
- UBA6 (ubiquitin like modifier activating enzyme 6)
- CALU (calumenin)
- NFAT5 (nuclear factor of activated T cells 5)
- SKIC3 (SKI3 subunit of superkiller complex)
- WDR43 (WD repeat domain 43)

Decreased expression (100):
FN1 VIM SPARC PRSS23 MT2A PSD3 TMSB10 COL1A2 LOX B2M STC1 COL1A1 SERPINE1 IL6 CDH13 F3 GAPDH CYP1B1 SERPINE2 ZBTB20 HMGA2 SMAD3 ZMYND8 RPLP1 AKAP12
POTEF MAML2 EFNA5 FLNB COL6A1 EGR1 RAD51B PDE4D HDAC8 TFPI TNRC6B UTRN LGALS1 TGFBI CST3 SREBF2 TXNIP PHLDA1 MAP4K4 TNS3 RIGI SKAP2 ACTG1 TPM4 BRIP1
RERE KIZ CALM1 MMP2 NIPBL SLC38A2 TMSB4X TFDP2 NCOR2 NCOA7 STAT1 RICTOR MAP1B RBL2 CDK6 UBAC2 ELF2 ROBO2 SCD RB1CC1 ITGA3 PLEKHA5 SMYD3 MARF1 BNIP3L
FRMD4A COL5A2 BBX LAMB3 TANK MBD5 CCSER2 SLC25A3 ZNF721 HMGB1 AHNAK IRF2BP2 ATG7 CENPE TOP2A TENM2 RBMS1 SEPTIN7 GCC2 CHD9 FBXL20 DEPP1 ITGA11 NSD2 IGFBP7

Gene set: Abemaciclib_SW 1088
Abemaciclib perturbation in SW 1088 cell line (Tahoe Therapeutics)
